dantrolene
Homo sapiens, DSigDB

Evidence: expression signature from Connectivity Map microarrays

Up in PC3 cells (4):
- LINC00273 (long independently transcribed non-coding RNA 273)
- SF1 (splicing factor 1)
- LOC441155
- ZC3H11A (zinc finger CCCH-type containing 11A)
